# chenodeoxycholic acid-2402

Organism: Homo sapiens
Source: Harmonizome dataset CMAP Signatures of Differentially Expressed Genes for Small Molecules
Set type: small molecule perturbation
Association: gene-small molecule associations by differential expression of gene following small molecule perturbation
Measurement: gene expression by microarray

Increased expression (99):
MCPH1, ANK1, RO60, INPP5D, SLCO1C1, APBB2, WSCD1, SNX13, LRRC37BP1, CRIP1, MICOS10P1, PPP1R3D, GULP1, F11R, PON1, GSTT4, PLK4, CACNA1I, ACVR1B, SULT2B1, PDK3, GM2A, ARRB2, GRB7, ATG10,
SEMA6D, RGS3, TMBIM1, CASP10, CDK3, RANBP3, ING2, F3, ARNT, CYP4F8, ASAP3, C1QTNF1, SS18, GEMIN7, CIB2, BCAS1, ARID3B, MAPK8, EXOSC1, CD59, OAZ3, KCNJ5, FBXO22, ZSCAN32, DSCAM,
AURKA, GPM6B, NBL1, LILRB3, PDLIM5, EFNA3, TRBC1, EEF1A2, CDKN2D, NOL3, IFT38, HUWE1, NFKBIB, OBSL1, CRK, ITM2B, KCNS1, SPAG8, KHK, PTPRA, ALDH3A2, SEMA3F, DSG3, LTBP3, PLCL2,
NF2, RMND5A, TM2D1, PIK3R1, ATP10B, POLL, RUNX1, FEZ2, FLJ11292, AFDN, DLG2, RTCA, FRMD1, RBFOX2, ICA1, SSBP2, MYL4, RAP1GAP, ELOA2, WIPI1, ZNF177, NEBL, SRD5A1, TEX15

Decreased expression (99):
DYRK3, TEC, RAB3IL1, GSTCD, GLCE, DSPP, SNAPC2, ASH1L, TRAIP, GPRIN2, SPATA2L, GABRA2, PIN1, ZNF408, KLK15, VPS33A, FEM1C, CBX4, AP5S1, CPTP, ZNF701, MUL1, PYCR1, CNPY4, CKB,
TNRC6B, TRPV1, TTC23, RNPEPL1, TBX19, LSP1, ELP6, MOCOS, SHARPIN, FLCN, C6orf47, NIPAL2, NXF2, CASZ1, ERN2, LINC00597, TRAF2, STUM, ACADSB, PDZD7, KLF11, ART1, CIC, TRIM26, ARHGEF10L,
CD70, PARG, TRAPPC14, WASF3, MINDY3, URM1, SHPK, CIT, CDR2L, TBC1D2, CCDC71, TUBA4B, PRKG2, HDAC5, FAAP100, ACP6, ST3GAL1, COLGALT2, ANKRD40, PLCB3, ATP7B, CAPN5, KIF3B, AXIN1, PCDH12,
LAIR2, SLC50A1, DDB2, RNF122, VEGFB, WFDC2, SIGIRR, ZNF668, SLC22A14, ANKRD36, EXD3, PODXL2, CRYL1, MTA2, NR2C2, STAG3, DEAF1, SCML1, DDN, SLC2A9, FOXRED2, NKX3-2, BMAL2, RPAP2
